SNRK knockdown 96h MCF7
Homo sapiens, Enrichr library L1000 Kinase and GPCR Perturbations

Set type: genes differentially expressed after knockdown, knockout, mutation or overexpression of the named gene
Resource: https://clue.io/

Up-regulated or higher (300):
AAK1, ABHD18, ADAM18, ADORA3, ADRA1A, AHCTF1, AKIP1, ALPK1, ANAPC10, ANGEL2, ANKRD40, ARHGEF6, ARHGEF9, ASPHD1, ATP1B2, B3GALT1, BAIAP3, BCORL1, BDKRB1, BRD7P3, CACFD1, CACNA1I, CACNA2D1, CACNG1, CACNG3,
CACNG5, CADM3, CAMK2A, CBFA2T3, CBX6, CCDC30, CCDC9, CCL24, CD80, CDC14A, CDC40, CDK7, CDKL1, CEP164, CFAP43, CFAP45, CHAT, CHRNE, CHRNG, CLCA3P, CLEC1A, CLOCK, CLPS, CNKSR2, CNOT4,
CORT, COX10, CREM, CSNK1G3, CTRB2, CTRC, CYC1, CYP2A7P1, CYRIB, DBT, DCSTAMP, DENND6B, DIDO1, DNASE1, DPP6, DUS2, EDA, EIF1, ERC1, FAABTP, FAM224A, FAM76A, FBXW10B, FKBPL, FSTL4,
FUT5, GABPA, GABRA3, GAD2, GDPD2, GFOD1, GIP, GJA8, GNB1, GNL3L, GPR12, GPR63, GPR75, GPR87, GRIA3, GSN-AS1, H2AC13, H2AP, HAND1, HECW1, HGS, HIPK3, HLA-F, HOXA5, HPS6,
HRH2, HRH4, HTR3B, HYMAI, IFT56, IFT57, IGLV4-60, IL12A, IL18BP, INE1, INS, ITGA9, ITGAX, KALRN, KCNJ5, KCNJ6, KCNJ9, KCNK5, KCNV1, KDM8, KIAA1614, KIAA1654, KIR3DS1, KLHL35, KPNA5,
KRT19P2, KRT33B, KRT7, KSR1, LAS1L, LCOR, LGALS13, LOC100131510, LOC100287387, LOC100288594, LOC100505960, LOC257152, LOC441204, LOC51145, LPAL2, LRIT1, LRRC19, LRRC8B, LYPLA2, MACF1, MAGOH2P, MAK, MAP3K8, MAPK1, MASP1,
MBD1, MBP, MED18, MED22, MEF2D, MEPE, MFSD11, MGC2752, MICAL1, MICOS10P1, MIER2, MINK1, MKLN1, MOCS3, MORC2, MRAS, MREG, MRPL24, MTCL2, MTRF1L, MYEF2, MYH3, NAT8, NCBP1, NCLN,
NECAB2, NEMF, NHERF4, NR5A1, NUDT7, OR1F2P, OR2B2, PCDH11Y, PCDHGB5, PCK2, PDE1C, PDE6H, PDHA1, PHC3, PHF20L1, PIAS2, PKD2L1, PLCG1, PMS2P4, PNPLA3, PPFIA2, PRCP, PRDM1, PRICKLE3, PRKAB2,
PRMT7, PROZ, PSG11, PTENP1, PTRH2, RASL10A, RFPL3, RFX1, RFX3, RIC3, RIOK3, RITA1, RNF125, RNF5, RPAIN, RPE65, RPGR, RPH3A, RPL21, RPL35A, RPL5, RPS19, RREB1, RRP8, RSAD2,
RSPH14, RTP4, RYR2, SAXO6, SCARB1, SCO2, SETDB1, SFI1, SLAMF1, SLC16A7, SLC2A9, SLC30A4, SLC4A10, SLC6A7, SMAD9, SNRPN, SNTB1, SNX2, SPATA31F2P, SPP2, SPR, SRGAP3, SRSF8, SSTR4, STK4,
SYNGR1, SYT13, TAF1, TAP2, TAS2R8, TBX5, TEX13B, TFPT, TMEM209, TNN, TNR, TREX1, TRIM3, TSPAN2, TTI1, TUBA3D, TUT4, ULK4, URI1, UTP14A, VAMP2, VAV3, VEZT, VIP, VN1R1,
VNN3P, VPS53, VPS9D1, WNT2B, YTHDF3, YWHAB, ZBBX, ZBTB33, ZC2HC1A, ZER1, ZKSCAN8, ZNF154, ZNF208, ZNF274, ZNF337, ZNF419, ZNF500, ZNF507, ZNF550, ZNF692, ZNF696, ZNF710, ZNF768, ZNF79, ZP2

Down-regulated or lower (300):
ABAT ABCF3 ACHE ACTN3 ACTR8 ADAM17 ADRB2 AGK AGO1 AKAP9 ANAPC1 ANXA2 ARFRP1 ARMH3 ASIC3 ATP2A3 ATXN7L1 BIRC5 BLCAP C22orf31 C3orf36 C9 C9orf78 CACNA1G CAMK1G
CAPN10 CAPZA2 CARD9 CBX5 CCDC15 CCDC181 CCDC40 CDC25C CDC42 CDH20 CDK4 CDK5R1 CEBPE CEMIP2 CENPI CEP57 CEP97 CHAF1A CHMP1A CLASP2 CLDN5 CLTC COL8A1 COQ7 CRBN
CREBBP CREG1 CRYBA1 CRYBB3 CSK CSTF2 CYP24A1 CYP2A13 DAPK2 DBNDD1 DDT DDX19A DHRS12 DKK4 DMWD DNAJC28 DOCK4 DPEP1 DPEP3 DUSP3 EBNA1BP2 EDEM2 EEF1AKMT2 EFR3B EHHADH
ELAC1 EPB41L2 ERAL1 ERAP2 ERCC8 ESD ESRRB F2RL2 FAM66D FANCC FGF23 FOXE3 FUBP3 GATAD1 GDAP2 GINS3 GLT8D2 GMPR2 GPATCH8 GPD1 GPSM3 GTF2IRD1 GTF3C2 H2AC18 H2BC13
HARS1 HDGFL3 HDLBP HECTD4 HJURP HMGB1 HMGCR HMGCS1 HOMER1 HOXD13 HS2ST1 HTR1A HTR1D ICMT ICOS IKZF4 IL11RA IL1A IL1RAPL1 ISL1 ITGAE KANSL3 KCNC3 KCNJ12 KDM3B
KIAA0753 KIAA1661 KIF17 KIF20B KIN KIT KRT33A KRT81 LARS2 LFNG LIG3 LMX1B LOC400084 LOC440434 LOC440792 LRRC75B LYRM9 MAP2K2 MAP3K9 MAP6D1 MED16 MFAP3 MINAR1 MKRN7P MORC4
MROH9 MRPL19 MRPL20 MSH6 MST1 MTARC1 MVD MVP MYH13 MYL6B NAGK NAGLU NANOG NDRG3 NECTIN1 NEUROG3 NF1 NFKBIA NGB NKX2-8 NMRK2 NOS1 NOS2 NPHP4 NR2F6
NRL NTHL1 NUDT1 NUP107 NUP62CL NYX OPN1SW OPRL1 OR3A2 OR7E19P PADI4 PAK2 PALB2 PAQR4 PARVB PBOV1 PBRM1 PCDHA10 PCDHA3 PCNA PCYT1A PDIA2 PDXDC1 PHF7 PIK3R4
PKN1 PKNOX2 PLA2G3 PLEKHA1 PLEKHA8P1 PLLP PLXNB2 PMP22 POMT1 POU3F4 PPM1G PPP4R3A PPWD1 PRKCA PSMC2 PSMC3IP PTCH2 PTPN21 PURG QTGAL RAB33B RAD54B RASSF7 RBBP9 REEP5
RERGL RETN RIPOR1 RPS6KA3 RRM1 RUFY1 RWDD2A S100A13 S100A4 SAR1B SEC14L4 SEMA3F SENP2 SIRPB1 SIX6 SLC33A1 SLC35C1 SLC37A4 SLC44A1 SLC5A6 SLC67A2 SLC6A2 SLC6A5 SLC7A1 SMAD4
SMARCAL1 SMO SNAP91 SNTB2 STARD8 STMN2 STX10 STX11 SYCP1 SZRD1 TBC1D1 TCF3 TEDC2 TEX13A TFDP1 THAP11 TIGD6 TIPARP TMEM115 TMEM134 TMEM214 TMEM242 TMPRSS3 TPSAB1 TRAIP
TRIM26 TRIM33 TRPM8 TRPV1 TSC2 TYRO3 UBE2D1 UTP14C VAMP4 VDAC1 VPS39 WASHC4 WDCP WDR62 WDR77 WFDC8 WTAP YIPF1 ZBTB14 ZBTB7B ZFPL1 ZMYM2 ZNF200 ZNF410 ZPR1P1
